Perturbed factor: Runx2 (DataSet_11_120)
Species: Mus musculus
Database: KnockTF
Method: differential expression after knockdown or knockout of a transcription factor or cofactor; direction is not given

Most changed genes, in the source's order (200):
Arc Gca Slc26a3 Cmtm6 Trp53tg5 Lrrc2 Amy2a5 Chordc1 Snx1 Cbln3 Cpne4 Camk2d Sri Atp1a2 Cxxc5 Scaf11 Ablim1 Tfap4 Cnbp Wdr24 Rps15a Lrrc58 Fam168b Cwc15 Fchsd2
Zfp68 Med12l Tyrp1 Akap9 Atrn Spata4 Ydjc Smim14 Oxsr1 S100b Serf2 Sval1 Fam229b Nab1 Fbln2 Fndc5 Trp63 Gm19395 Gm1965 Irf5 Grm8 Krtap1-4 Dstn Duoxa2 Gm12888
Elp4 Ahsg Dnm1 Slc39a12 Gdpd2 Synpr Tbx22 Macf1 Nup35 Arl8b Ppp1r14c Fem1b Wwp1 Ing5 Ipo9 Ift38 Ccdc82 Cdk17 Clpb Zdhhc16 Tph2 Rgs11 Psme4 Tead2 Cabp2
Rlf Zkscan1 Ctnnbl1 Supt4a Mroh9 Gm5941 Acad8 Gda Rae1 Zfp788 Yap1 Hspa1a Psg28 Ifih1 Tceal7 Ccnd1 Fyn Hmgn5 Cd6 Rnf11 Popdc1 Arhgap8 Syne1 Slc12a8 Acbd3
Tyw3 Golga1 Birc3 Rptn Rnf125 Acmsd Capzb Krt4 Kdm3a Arhgap36 Tmc5 Atp6ap2 Nrm Sfpq Mras Pi4ka Scyl3 Dcaf12l1 Lrrc1 Sgk1 Vwa5b1 Slc30a2 Wdr1 Strn Trim69
Thumpd3 Smn1 BC049715 Sycp3 Gle1 Epdr1 Fubp1 Marveld3 Lrrc23 Nabp1 Trmt2b Baiap2l1 Eaf2 Cmtm3 Msl2 Trappc2 Tmem232 Spaca1 Klhl30 Cdc50c Slc30a6 Arx S1pr1 Frzb Efhc2
Sik3 Zswim2 Lnx1 Rassf8 Sostdc1 Scn7a Rab3gap2 Adamts10 Scara5 Sun1 Kansl1 Rasd2 Stim1 Trpm1 Zic3 Cldn15 Ucp1 Psmb8 Nrip2 Psmb3 Tdrd7 Dus1l Timmdc1 Ube3d Rnaset2b
Ptpn7 Wtap Pml Gm9 Syt16 Ano8 Alkbh2 Naa16 Ints2 Ralgapb Esrrg Slamf7 Hspa14 Slc75a1 Lypla1 Ankrd27 Klk1b21 Dcp2 Zdhhc17 Stap2 Defb51 Lamb1 Clns1a Renbp Gm4871
